Organism: Homo sapiens
Source: CM4AI KOLF21J CRISPRi Gene Perturbation Atlas, Harmonizome

Up-regulated genes (213):
LMX1B FMO1 MAGED4B CACNA1S ANKRD1 CALR3 NR2F1 GATA3 SLCO2B1 HGD NXF2B LMOD2 PIGL KRT40 PRM1 SENP6 ANKRD16 BANF2 DOK7 UTS2 TG NUDT18 SERPINB5 CARD6 PNOC
C1GALT1C1L GP1BB FXYD2 RGR GARIN1A PCDHAC2 ARSF CD52 ZNF233 ENTPD3 VCX3A PIK3R6 RRAD TIAM2 HNRNPA1 APBB1IP MPO PTPRC METTL6 C17orf100 KRTAP4-3 MS4A1 RBM17 CYP26C1 CFAP20DC
PPT2 TM7SF3 DSG1 JUN EXOC1 ABHD1 SPINT3 PAGE2B PSMD1 C10orf95 LHFPL7 KCNU1 CIMAP1C DIO3 YIPF7 CHRNB3 RTN4RL1 ADIPOR1 SLC9D1 GSTT2B SLC26A9 FPR2 BRAF BPNT2 TLR5
SPTA1 C1orf198 CABLES1 JSRP1 EMCN CCDC187 THRSP GPR35 B3GALT2 GALNT5 USH1G F13B IGFL3 C1orf21 FLRT3 LMX1A LNPK FOXC1 CRB1 PDIA2 PPP1R14C SLC39A8 CD48 SNX22 PCDHA3
OPRL1 MOSMO TCF21 BLOC1S4 NR2F2 IFFO2 OR7D2 SFXN3 SKOR1 ERN2 FRMPD4 DEPDC1 TAS2R43 APOC4 STAM2 AMZ2 MYH15 NAT16 FGF6 SCN3B CXCR6 RIN1 C1orf216 PSEN2 CDCA8
OVOL3 CALCA HUS1B SUZ12 ZNF8 ALKAL1 OTC TRIM74 CFI RS1 ROPN1B MVD LRG1 CD8B CTSE APOA2 NOTCH3 KRTAP5-10 HRG C8orf89 TTLL2 ZBP1 SEC14L3 TRPC5OS SCAF11
OSGIN1 OR10AG1 CCDC166 NXF2 HTR6 PCDHB8 ZSWIM7 UBA7 ROMO1 GPR52 KCNC2 ITGB2 KCNJ1 ERBIN RP1 NXF3 GOLGA8R FITM1 GBA3 RSPO3 CD1C TPRX1 SPP2 CD69 PRSS21
OR13A1 POPDC2 VAX2 STAG2 TRPM1 LY6G6C PLA2G4E PTH2 ALDH9A1 DNAJB13 AHSG PRSS38 CASP5 IL4I1 SBSN PSME3 PMP2 ARHGEF3 DRC5 S100A5 PTPRH NCF1 ACP6 CST11 SCAMP2
SLC45A3 HES4 AMDHD1 RPE65 HMGB4 BCL7C C10orf67 AIFM3 HBZ CYP2E1 PLA2G4D ZBTB1 SRPX

Silenced gene: FOXD4
